Set: CPC004 HA1E 6H-iopanoic acid-10.0
Species: Homo sapiens
Database: Enrichr library LINCS L1000 Chem Pert
Set type: genes differentially expressed after treatment with a drug or compound
Resource: https://clue.io/

Up-regulated or higher (76):
P2RY14, IFT122, ART3, TRIM13, AURKA, EPS8, APLNR, P2RY2, ARHGAP33, DCAF6, PMPCA, IGFBP1, BEX4, CNOT3, IDS, LMO4, ACO2, FBXO21, FASTKD5, CMPK1, ADA, CXCL2, ARID5B, TAF6, CNOT8,
AFF1, RARB, IFI44L, HBB, CD3G, CYP51A1, DNMT1, ST3GAL6, TSPAN6, PMP22, KLHL20, PNLIPRP2, ALDOC, IL12A, KCNA10, MRPL24, CD80, NPBWR2, CACNG5, NPHP4, NPAS2, NAV2, BTBD2, RBCK1, SLC5A6,
MRPS2, EIF5A, DPF2, NR2F6, C11orf71, APOA1, ITGBL1, CAPN1, ASS1, XK, COPS8, TIMELESS, CLEC7A, CD4, ACOX1, ABCE1, PLEKHH3, IL16, GLP2R, ITGB3, SFRP1, PRCP, DNASE1L2, CCDC91, GATA3,
IDH3A

Down-regulated or lower (32):
ATXN7L1, CIAPIN1, ALDH4A1, ARID4A, ATP2B2, CEP85, ARHGAP35, NUS1P3, DDX17, CCL8, ARHGAP22, ANGPT2, ARHGAP19, ADAMTS7, PGAM1, IGF1R, CDKN2D, AGL, ADCY2, ABCA6, GRN, ARID1A, RECK, TARBP1, ABCB6,
FOXG1, ATP4B, AQP1, BTN2A1, ATRX, TSKU, ABCC6
